Organism: Homo sapiens
Source: Enrichr library LINCS L1000 Chem Pert
Set type: genes differentially expressed after treatment with a drug or compound
Resource: https://clue.io/

Up-regulated or higher (13):
CLEC16A, PLS1, C5, GNG5, CEP57, CCDC144A, ALDH3B1, RPA2, ACTN2, ENSA, CCL25, EPN2, RRP1B

Down-regulated or lower (5):
CACNA1I, CHERP, LMO4, ZSCAN18, ZSCAN2

Set: CPC014 HT29 6H-a-275-10.0
